Organism: Homo sapiens
Source: Enrichr library HDSigDB Human 2021
Set type: gene signatures collected for Huntington's disease research
Resource: https://www.hdinhd.org/

Genes (810):
A1BG AAMDC ABAT ABHD14B ABHD16A ACADSB ACOT13 ACOT7 ACTG1 ACTL6B ACTR10 ADAM11 ADAM22 ADAP1 ADD1 ADD2 AEBP1 AFG3L1P AFG3L2 AFM AHCYL1 AHSG AHSP AKAP12 ALDH18A1
ALDH1L1 ALDH1L2 ALDH5A1 ALYREF ANK2 ANP32B ANP32E AP1B1 AP2A1 AP2B1 AP2M1 AP2S1 AP3B2 AP3D1 APEX1 API5 APMAP APOA2 APOA4 APOC3 APOH APOM APPL1 ARF4 ARHGAP1
ARMC1 ARPC5L ASAH1 ASPN ASRGL1 ATL1 ATP5IF1 ATP6V0A1 ATP6V1A ATP6V1D ATP6V1E1 ATP6V1E2 ATP6V1G2 ATP6V1H B4GAT1 BIN1 BIN2 BRI3BP BSN BUB3 C1QBP C1R C2 C4A C4B
C4B_2 C9 CA8 CADPS CADPS2 CAMK2B CAMK2D CAMK4 CAPG CAPZA2 CBR4 CBX3 CCT7 CD5L CDH2 CDIPT CDS2 CENPH CES1 CES1P1 CFB CFD CFDP1 CFI CHCHD3
CHN2 CHORDC1 CIRBP CISD3 CKAP4 CKB CKMT1A CKMT1B CLEC3B CLIC1 CLTA CLTB CMAS CNBP CNP CNRIP1 CNTN2 COCH COL1A1 COL1A2 COL3A1 COLEC12 COPS5 COPS6 COQ9
CORO1A CORO1C COX20 CP CPB2 CPLX2 CPN1 CPN2 CPQ CPSF6 CPXM2 CRAT CRIP1 CRIP2 CRYZ CSF1R CTNNA1 CTSS CTSZ CUL1 CUL3 CUL4B CYFIP1 CYFIP2 DBN1
DBNL DCN DCPS DCTN2 DDAH1 DDB1 DDX1 DDX17 DDX39A DDX39B DDX5 DDX6 DEK DHRS1 DHRS4 DHRS4L1 DHRS4L2 DHX15 DHX9 DLD DLG2 DLG3 DLST DMTN DMXL2
DNAJA2 DNAJB11 DNAJB6 DNAJC5 DNM1L DNM2 DNM3 DNPEP DPP10 DPYSL4 DPYSL5 DRAP1 DYNC1H1 ECHS1 ECI1 ECM1 EDF1 EEF1B2 EEF1G EFEMP1 EFHD1 EFHD2 EFTUD2 EGFR EHD3
EHD4 EIF2S3 EIF2S3B EIF3C EIF3CL EIF3F EIF3I EIF3M EIF4A1 ELAVL1 ELAVL3 ENO1 ENPP5 EPB41L1 EPS8L2 ERH ERP29 EWSR1 EXTL2 F2 FABP4 FAM162A FAM3C FARP1 FARSA
FARSB FBLN1 FBLN5 FDXR FEN1 FGG FH FKBP4 FLOT2 FMOD FN1 FTH1 FUBP3 FUS FXN FXYD2 FYN GAD2 GALK1 GAS7 GC GDA GDI1 GET3 GFAP
GGH GK2 GKN3P GLS GMPS GNAO1 GNB5 GNG11 GNG12 GPAM GPC1 GPHN GPLD1 GPM6B GPRIN1 GRPEL1 GSK3A GSN GSTK1 GSTT1 GTF2I GZMM H1-0 H1-10 H1-2
H1-3 H1-4 H1-5 H1-6 H2AC12 H2AC4 H2AC7 H2AC8 H2AJ H2AZ1 H2AZ2 H2BC10 H2BC11 H2BC13 H2BC18 H2BC21 H2BC4 H2BC5 H2BC6 H2BC7 H2BC8 H3-3A H3-5 H3C13 H3C14
H3C15 H4C1 H4C11 H4C12 H4C13 H4C14 H4C15 H4C16 H4C2 H4C3 H4C4 H4C5 H4C6 H4C8 H4C9 HACD3 HCFC1 HDDC3 HEBP1 HEPHL1 HGFAC HMGB2 HMGB3 HMGCL HMGN2
HMGN3 HNRNPA0 HNRNPA1 HNRNPA1L2 HNRNPA1L3 HNRNPAB HNRNPDL HNRNPH1 HNRNPH3 HNRNPL HNRNPLL HNRNPM HNRNPR HNRNPU HNRNPUL2 HPCAL4 HPX HRG HSBP1 HSD17B10 HSDL1 HSP90AA1 HSP90AA4P HSP90AB1 HSP90AB3P
HSPA1L HSPA2 HSPA4L HSPA8 HSPB6 HSPD1 HSPG2 IDH3B IDH3G IFNAR2 IGFBP2 IGFBP3 IGFBP4 IGFBP5 IGFBP7 IGHG1 IGHG2 IGHG3 IGHG4 IGKC IL1RAP ILF3 INPP4B IPO7 IQSEC1
IQSEC2 IRF2BPL ISLR ITIH1 ITIH2 ITIH3 ITIH4 ITIH5 ITPA ITSN1 IVD KCTD8 KHDRBS1 KHDRBS2 KHDRBS3 KHSRP KIF21A KIF2A KNG1 LACTB LAMA4 LAMTOR5 LAP3 LBP LCK
LGALS3BP LIFR LIN7A LRG1 LRP1 LSAMP LSM14B LSM2 LUC7L2 LUM LXN LY6H LYPLA2 LYZ MACF1 MAN1A1 MAN2B1 MAP1B MAP6 MAP6D1 MAPK1 MAPRE2 MAPRE3 MAPT MATR3
MDH2 MECR MEF2A MEF2C MEF2D MGST3 MICOS10-NBL1 MIMS1 MIX23 MPI MPP2 MRRF MSI2 MT-CO2 MYBPC2 MYH10 MYH14 MYH6 MYH7 NADK2 NAMPT NAPG NASP NBEA NBL1
NCKAP1 NCKAP1L NDRG4 NDUFAB1 NDUFV3 NFIA NFIB NFIC NFIX NFS1 NFU1 NID1 NIF3L1 NIPSNAP1 NIPSNAP2 NLGN2 NLGN3 NME3 NOL3 NONO NOVA1 NOVA2 NPM1 NPTX1 NT5C3A
NT5DC3 NUCLEOLIN NUDT3 NUP210 OGDHL OGN OMG OPALIN OPCML ORM1 ORM2 OXR1 PABPC1 PABPC3 PABPC4 PABPC5 PABPN1 PACSIN1 PAICS PAK1 PAK2 PARVB PATJ PC PCBP1
PCBP2 PCBP3 PCOLCE PCYOX1 PCYT2 PDCD6 PDCD6IP PDHA1 PDHA2 PDHB PDK3 PDS5B PDXP PF4 PF4V1 PFDN4 PFDN6 PFKP PFN2 PGM2 PHYHIP PICALM PIN1 PITHD1 PITPNA
PITPNB PITRM1 PLCB1 PLCXD3 PLEC PLG PLIN4 PLPBP PLRG1 PLTP PLVAP PMM2 PON1 PPA2 PPARGC1A PPDPF PPIB PPIL1 PPP1R1A PPP1R1B PPP2R5D PPP3CA PPP3CC PRDX3 PRELP
PRKAR1A PRKAR2A PRMT1 PRMT8 PRPF19 PRPF40A PRRT3 PRSS1 PRSS2 PRSS3 PRSS3P2 PRXL2B PSD3 PSIP1 PSMA1 PSMA4 PSMB2 PSMB3 PSMD12 PSMD3 PSPC1 PTBP2 PTPN23 PTPRN2 PURA
PURB PURG PYCARD QSOX1 RAB11B RAB13 RAB1B RAB1C RAB3A RAB3B RAB3C RAB3D RAB8A RAB8B RABGGTA RABGGTB RALA RALY RAP1GDS1 RARRES2 RBBP4 RBBP7 RBM14 RBM14-RBM4 RBM17
RBM3 RBM39 RBMX RBMXL2 RBP4 RBX1 RCC2 RDH13 RELN RENBP RER1 RGS6 RGS7 RHEB RHOC RICTOR RMDN3 RNASE4 RPL19 RPLP1 RPLP2 RPS17 RPS3A RPS6KA1 RPS6KA2
RPS6KA3 RTCB RTN3 RTRAF RUVBL2 S100A6 SAFB SAFB2 SAR1A SAR1B SART3 SCAMP5 SCFD1 SCRN1 SELENBP1 SELENOP SEPHS1 SEPTIN3 SEPTIN4 SEPTIN6 SERPINA1 SERPINA3 SERPINA6 SERPINB1 SERPINB6
SERPINC1 SERPIND1 SERPINF1 SERPINF2 SERPING1 SERPINI1 SET SETSIP SEZ6L SF1 SF3A2 SF3B1 SF3B2 SF3B5 SFPQ SGTB SH3BGRL SH3BGRL3 SH3GL1 SH3GL2 SH3GL3 SH3GLB1 SH3GLB2 SHMT2 SLC17A6
SLC25A13 SLC28A2 SLC32A1 SLC6A5 SMARCC1 SMARCC2 SMC1A SMPX SNAP23 SNAP25 SNAP91 SNCB SNCG SNRPA1 SNRPB SNRPD1 SNRPD2 SNRPD3 SNRPF SNRPN SNURF SNX27 SORL1 SPACDR SPAG7
SPARC SPOCK1 SPTBN1 SPTBN2 SPTBN4 SRC SRCIN1 SRRM1 SRSF1 SRSF10 SRSF11 SRSF12 SRSF2 SRSF3 SRSF4 SRSF6 SSB SSR4 ST13 ST13P4 ST13P5 STK24 STK25 STK26 STRBP
STX1B STX2 SUCLG2 SUGT1 SV2A SYCP3 SYN1 SYN2 SYN3 SYNCRIP SYNGR1 SYNJ1 SYP SYT1 SYT5 TAGLN2 TARDBP TARS1 TCN2 TECR TFG THUMPD1 THY1 TIMM50 TIMM8B
TIMM9 TIMP2 TMOD2 TMPO TNFRSF21 TOM1L2 TOMM40 TPD52 TPM2 TPP1 TPPP TRAP1 TRIM2 TRIM28 TRIR TSC22D1 TSC22D2 TSC22D3 TSFM TSNAX TSPAN7 TSPYL4 TST TTYH1 TUBA1A
TUBA1B TUBA3C TUBA3D TUBB2A TUBB4A TUBB4B TUFM TXN2 TXNRD1 U2AF2 UBAP2L UBE2L6 UBQLN1 UBXN1 UPF1 UQCC2 UQCC3 USO1 VAMP1 VAMP2 VAMP3 VARS1 VMA22 VPS28 VPS35
VSNL1 VWA5A WBP2 YES1 YKT6 YTHDF1 YTHDF2 YTHDF3 YWHAE YWHAZ

Gene set: Differentially Expressed Proteins In Cerebrospinal Fluid Of 8 Wk R6/2 Mice PXD004973
